# Viral restriction factors in HEK293SF, Virus: Influenza A (A/Puerto Rico/8/1934(H1N1) 0.1 MOI

Organism: Homo sapiens
Source: BioGRID ORCS
Library: Brunello (human) (CRISPRn, knockout, Cas9)
Format: Pool, phenotype screen
Genes scored: 19107
Analysis: MaGeCK
Hit criterion: Score.2 (p-Value) < 0.01 AND Score.4 (Log2FC) > 0.4
Study: Sharon DM (2020), PMID 32699298

KO of the hit gene results in increased presence of viral reporter in a FACs sorted population suggesting the gene normally functions as a viral restriction factor

Hits (124):
- DDX6 (DEAD-box helicase 6): MaGeCK Score 1.09e-13
- TSC2 (TSC complex subunit 2): MaGeCK Score 1.43e-13
- CARM1 (coactivator associated arginine methyltransferase 1): MaGeCK Score 2.5e-13
- RFX7 (regulatory factor X7): MaGeCK Score 7.26e-09
- TRIR (telomerase RNA component interacting RNase): MaGeCK Score 8.92e-09
- TSC1 (TSC complex subunit 1): MaGeCK Score 9.17e-09
- DNTTIP1 (deoxynucleotidyltransferase terminal interacting protein 1): MaGeCK Score 1.54e-08
- ZC3HC1 (zinc finger C3HC-type containing 1): MaGeCK Score 2.41e-08
- NR2C2AP (nuclear receptor 2C2 associated protein): MaGeCK Score 2.72e-08
- NPRL3 (NPR3 like, GATOR1 complex subunit): MaGeCK Score 5.15e-08
- NXF1 (nuclear RNA export factor 1): MaGeCK Score 5.89e-08
- ARMC5 (armadillo repeat containing 5): MaGeCK Score 6.78e-08
- YTHDF2 (YTH N6-methyladenosine RNA binding protein F2): MaGeCK Score 9.74e-08
- SMG9 (SMG9 nonsense mediated mRNA decay factor): MaGeCK Score 1.09e-07
- EDC4 (enhancer of mRNA decapping 4): MaGeCK Score 1.32e-07
- SRSF11 (serine and arginine rich splicing factor 11): MaGeCK Score 1.4e-07
- NUP98 (nucleoporin 98 and 96 precursor): MaGeCK Score 1.61e-07
- GTPBP1 (GTP binding protein 1): MaGeCK Score 2.41e-07
- DCP2 (decapping mRNA 2): MaGeCK Score 2.7e-07
- NUP42 (nucleoporin 42): MaGeCK Score 3.03e-07
- TMEM209 (transmembrane protein 209): MaGeCK Score 4.51e-07
- GNB1L (G protein subunit beta 1 like): MaGeCK Score 7.19e-07
- DPH3P1 (diphthamide biosynthesis 3 pseudogene 1): MaGeCK Score 7.91e-07
- SETD1A (SET domain containing 1A, histone lysine methyltransferase): MaGeCK Score 1.25e-06
- RPRD1B (regulation of nuclear pre-mRNA domain containing 1B): MaGeCK Score 1.81e-06
- NXT1 (nuclear transport factor 2 like export factor 1): MaGeCK Score 3.56e-06
- MYO10 (myosin X): MaGeCK Score 3.85e-06
- NDST1 (N-deacetylase and N-sulfotransferase 1): MaGeCK Score 4.01e-06
- EIF3L (eukaryotic translation initiation factor 3 subunit L): MaGeCK Score 5.05e-06
- ENY2 (ENY2 transcription and export complex 2 subunit): MaGeCK Score 5.57e-06
- NPRL2 (NPR2 like, GATOR1 complex subunit): MaGeCK Score 5.75e-06
- STK11 (serine/threonine kinase 11): MaGeCK Score 7.06e-06
- MOCS3 (molybdenum cofactor synthesis 3): MaGeCK Score 8.8e-06
- ZC3H10 (zinc finger CCCH-type containing 10): MaGeCK Score 8.85e-06
- ANKRD49 (ankyrin repeat domain 49): MaGeCK Score 9.34e-06
- CSNK2A1 (casein kinase 2 alpha 1): MaGeCK Score 1.16e-05
- ZBTB35 (zinc finger and BTB domain containing 35): MaGeCK Score 1.23e-05
- KTI12 (KTI12 chromatin associated homolog): MaGeCK Score 1.53e-05
- FADD (Fas associated via death domain): MaGeCK Score 2.03e-05
- GLE1 (GLE1 RNA export mediator): MaGeCK Score 2.07e-05
- CNOT6 (CCR4-NOT transcription complex subunit 6): MaGeCK Score 2.83e-05
- RBM10 (RNA binding motif protein 10): MaGeCK Score 2.92e-05
- AMD1 (adenosylmethionine decarboxylase 1): MaGeCK Score 3.1e-05
- KHSRP (KH-type splicing regulatory protein): MaGeCK Score 3.87e-05
- NUP50 (nucleoporin 50): MaGeCK Score 4.62e-05
- UPF2 (UPF2 regulator of nonsense mediated mRNA decay): MaGeCK Score 4.64e-05
- RTEL1 (regulator of telomere elongation helicase 1): MaGeCK Score 4.85e-05
- ZFR (zinc finger RNA binding protein): MaGeCK Score 5.1e-05
- CAAP1 (caspase activity and apoptosis inhibitor 1): MaGeCK Score 5.97e-05
- LCMT1 (leucine carboxyl methyltransferase 1): MaGeCK Score 6.02e-05
- LMNB2 (lamin B2): MaGeCK Score 7.13e-05
- EIF3K (eukaryotic translation initiation factor 3 subunit K): MaGeCK Score 7.35e-05
- NRF1 (nuclear respiratory factor 1): MaGeCK Score 7.44e-05
- LINC01620 (long independently transcribed non-coding RNA 1620): MaGeCK Score 8.65e-05
- MAPRE1 (microtubule associated protein RP/EB family member 1): MaGeCK Score 0.000116
- SEMA6B (semaphorin 6B): MaGeCK Score 0.000125
- EIF3H (eukaryotic translation initiation factor 3 subunit H): MaGeCK Score 0.000151
- SSU72 (SSU72 homolog, RNA polymerase II CTD phosphatase): MaGeCK Score 0.000159
- ZNF304 (zinc finger protein 304): MaGeCK Score 0.000234
- FOXD4L3 (forkhead box D4 like 3): MaGeCK Score 0.000259
- OR5D14 (olfactory receptor family 5 subfamily D member 14): MaGeCK Score 0.000285
- SNRNP40 (small nuclear ribonucleoprotein U5 subunit 40): MaGeCK Score 0.000291
- NAA20 (N-alpha-acetyltransferase 20, NatB catalytic subunit): MaGeCK Score 0.000294
- GANAB (glucosidase II alpha subunit): MaGeCK Score 0.000352
- SCAF8 (SR-related CTD associated factor 8): MaGeCK Score 0.000357
- MAP7D2 (MAP7 domain containing 2): MaGeCK Score 0.000395
- TBC1D7 (TBC1 domain family member 7): MaGeCK Score 0.000448
- RNF10 (ring finger protein 10): MaGeCK Score 0.000451
- DRG1 (developmentally regulated GTP binding protein 1): MaGeCK Score 0.000573
- EMID1 (EMI domain containing 1): MaGeCK Score 0.000578
- EIF3D (eukaryotic translation initiation factor 3 subunit D): MaGeCK Score 0.000581
- SLC35B2 (solute carrier family 35 member B2): MaGeCK Score 0.000599
- RARB (retinoic acid receptor beta): MaGeCK Score 0.000646
- NMUR2 (neuromedin U receptor 2): MaGeCK Score 0.000728
- PCBP2 (poly(rC) binding protein 2): MaGeCK Score 0.000774
- RAN (RAN, member RAS oncogene family): MaGeCK Score 0.000787
- SMG7 (SMG7 nonsense mediated mRNA decay factor): MaGeCK Score 0.000928
- NAA25 (N-alpha-acetyltransferase 25, NatB auxiliary subunit): MaGeCK Score 0.000948
- CTU2 (cytosolic thiouridylase subunit 2): MaGeCK Score 0.00104
- ZSWIM6 (zinc finger SWIM-type containing 6): MaGeCK Score 0.00104
- ZC3H14 (zinc finger CCCH-type containing 14): MaGeCK Score 0.00105
- OR5D16 (olfactory receptor family 5 subfamily D member 16): MaGeCK Score 0.00105
- PCDHGA4 (protocadherin gamma subfamily A, 4): MaGeCK Score 0.00106
- PPP4C (protein phosphatase 4 catalytic subunit): MaGeCK Score 0.00109
- HOXA5 (homeobox A5): MaGeCK Score 0.00154
- UTP4 (UTP4 small subunit processome component): MaGeCK Score 0.00161
- VPS26C (VPS26 endosomal protein sorting factor C): MaGeCK Score 0.00162
- NUP188 (nucleoporin 188): MaGeCK Score 0.00163
- RAE1 (ribonucleic acid export 1): MaGeCK Score 0.00192
- PWP1 (PWP1 homolog, endonuclein): MaGeCK Score 0.002
- GINS1 (GINS complex subunit 1): MaGeCK Score 0.00217
- HNRNPA2B1 (heterogeneous nuclear ribonucleoprotein A2/B1): MaGeCK Score 0.00217
- TPX2 (TPX2 microtubule nucleation factor): MaGeCK Score 0.00232
- OR10V1 (olfactory receptor family 10 subfamily V member 1): MaGeCK Score 0.00235
- PFDN1 (prefoldin subunit 1): MaGeCK Score 0.00245
- TMEM41B (transmembrane protein 41B): MaGeCK Score 0.00252
- NPLOC4 (NPL4 homolog, ubiquitin recognition factor): MaGeCK Score 0.00259
- RALGAPB (Ral GTPase activating protein non-catalytic subunit beta): MaGeCK Score 0.00262
- EIF4ENIF1 (eukaryotic translation initiation factor 4E nuclear import factor 1): MaGeCK Score 0.00301
- FAU (FAU ubiquitin like and ribosomal protein S30 fusion): MaGeCK Score 0.00311
- CDC37 (cell division cycle 37, HSP90 cochaperone): MaGeCK Score 0.00326
- PCDHB4 (protocadherin beta 4): MaGeCK Score 0.00328
- OTUD7A (OTU deubiquitinase 7A): MaGeCK Score 0.00346
- RBMS1 (RNA binding motif single stranded interacting protein 1): MaGeCK Score 0.00351
- PSMD13 (proteasome 26S subunit, non-ATPase 13): MaGeCK Score 0.0037
- HYPK (huntingtin interacting protein K): MaGeCK Score 0.00371
- NUDT12 (nudix hydrolase 12): MaGeCK Score 0.00393
- U2AF2 (U2 small nuclear RNA auxiliary factor 2): MaGeCK Score 0.00412
- KNTC1 (kinetochore associated 1): MaGeCK Score 0.00452
- OR7E24 (olfactory receptor family 7 subfamily E member 24): MaGeCK Score 0.0047
- H2AC14 (H2A clustered histone 14): MaGeCK Score 0.00499
- SNRPB2 (small nuclear ribonucleoprotein polypeptide B2): MaGeCK Score 0.00508
- MICAL3 (microtubule associated monooxygenase, calponin and LIM domain containing 3): MaGeCK Score 0.00527
- SBF2 (SET binding factor 2): MaGeCK Score 0.00532
- CLCC1 (chloride channel CLIC like 1): MaGeCK Score 0.00582
- RPL7A (ribosomal protein L7a): MaGeCK Score 0.00661
- XRCC5 (X-ray repair cross complementing 5): MaGeCK Score 0.00774
- ANAPC15 (anaphase promoting complex subunit 15): MaGeCK Score 0.00792
- PPP6C (protein phosphatase 6 catalytic subunit): MaGeCK Score 0.00855
- DNAI2 (dynein axonemal intermediate chain 2): MaGeCK Score 0.0087
- GMPS (guanosine monophosphate synthase): MaGeCK Score 0.0103
- OGT (O-linked N-acetylglucosamine (GlcNAc) transferase): MaGeCK Score 0.0116
- RPL7 (ribosomal protein L7): MaGeCK Score 0.0117
- CT47A6 (cancer/testis antigen family 47 member A6): MaGeCK Score 0.0122

Cells: HEK293SF (Embryonic Kidney Cell Line)
Setup: Virus Exposure, 40 Hours, Virus: Influenza A (A/Puerto Rico/8/1934(H1N1) 0.1 MOI
Phenotype: response to virus
